Eglumetad
Homo sapiens, Enrichr library LINCS L1000 Chem Pert Consensus Sigs

Set type: genes differentially expressed after treatment with a drug or compound
Resource: https://maayanlab.cloud/sigcom-lincs/#/Download

Up-regulated or higher (246):
C2CD5 PPP1R13B RAP1GAP2 FKBP11 PPM1H UGDH ARHGAP6 FGF9 UBR7 IL17RB CACNA1D CXCL12 MAB21L2 MAPKAPK2 YWHAE TYRP1 TMSB15A ARG2 BMP4 DMAC2L COL15A1 COL1A1 LIG1 CAP2 SUCLA2
HOMER1 PGM1 NT5DC2 STOM TSPAN7 PRF1 MMP3 NDRG3 GADD45G ERBIN SMAGP SORBS3 PJA2 CTTN RELN MAP4K4 IGFBP4 CX3CL1 SERPINB3 ADAMTS1 CD53 SERPINB4 ERVMER34-1 CSRP2 WDR45B
COG7 PCCA OSBPL9 TULP3 PIN1 SAT1 ABCB1 C5AR1 PROM1 PLXDC1 BCHE SPON2 NPRL2 SPRR3 CHST15 ABLIM1 BAMBI PLEKHA5 SUN1 TARBP1 DLG1 SPP1 TFPI2 MSX1 IFI16
MAL DUSP22 TGFBR2 MTERF3 CPVL WNT5A PEA15 GREM1 PTCH1 CHN2 LTBP3 C1QTNF3 RAB11FIP1 ENTPD1 GPD1L RGS5 PDE4B UCK2 NIPSNAP2 IFI27 CSTA PCCB SLC38A2 ZBTB16 GPER1
ASAP1 ZNF148 FGFR4 P4HB FOXN3 RAB38 UQCRC2 FSD1 GPHN XPO7 PALLD TMEM176B S100A7 HERPUD1 ECI1 COL1A2 ACOT9 CASP7 OGFOD3 CHMP6 COX15 SELENOP PRKAR2A PER1 CARMIL1
JCHAIN CXCL1 S100A9 TNFSF10 VLDLR P4HTM TMED5 SOX9 IDH2 ECHDC2 EEF1A2 GPM6B PBX1 GNA15 ABHD17A GADD45B ACAA1 ANO10 SAP30BP OLFM4 PAK1 XCL1 MNDA NXN MITF
FILIP1L STAT1 ARHGDIB HDHD5 STXBP2 PACSIN2 CXCL5 LY6D TACC1 ZHX2 HACD3 COQ9 RHOC LAMC1 NCF2 RFC2 PILRA CDC42 URM1 SORT1 GFOD1 PER3 LUM GOT2 FADD
NEU1 CD58 RBM5 FKBP4 CTBP2 TRIP10 FZD6 TRAP1 CYTL1 WDR1 PRAME AKAP1 DNAJA3 JMJD6 PPL NEK7 RPA2 PCTP HSPA5 GNA13 JPT2 AXIN1 NUP85 GPR65 SCP2
SLC5A6 PTHLH NEK3 HLF CIRBP IVNS1ABP CORO1C RFNG MTF2 SEC14L1 SELE F12 RAD23B LLGL2 BHLHE41 CREG1 ZNF32 PLEKHA1 LRIG1 MRPL24 DAXX EXOC5 SORL1 CTSC BDH1
NOLC1 COL3A1 MMP12 PGC GNAI3 PI3 CIAPIN1 MYRF PDE8B CXADR ZFP36L1 ZBTB18 CXCL6 LDB3 S100A8 AREG PRKACA GJA1 FZD7 MRPS18B TIMM17B

Down-regulated or lower (244):
ABHD6, ACOT7, ACP5, ACTC1, ADAM28, ADGRG2, ADI1, AKR1C3, ALDH1A3, ALDH7A1, AMIGO2, ANGPT1, ANO3, ANXA10, APOBEC3G, APOC1, ARHGAP32, ARMCX1, ASS1, ATF3, ATP10D, AXL, AZU1, BAG3, BAHCC1,
BASP1, BBOX1, BEX1, BEX3, CALCA, CAT, CCL19, CCNA1, CCNG1, CD36, CD37, CD40, CDH2, CEACAM6, CHI3L1, CHST1, CKAP4, CLC, CLDN10, CNN3, COL11A1, COMP, CP, CPB1, CR2,
CRABP2, CREB1, CRISP3, CTH, CTSD, CTSE, CTSZ, CXCL11, CXCL13, CYP51A1, DAPK1, DBI, DHCR24, DKK1, DLK1, DNAJC12, DPYSL2, DSP, EEIG1, EFNB2, EIF3M, EIF5A, ENC1, EPHA2, EPHB6,
ERBB2, ERBB4, FA2H, FADS1, FADS2, FBN2, FBXO2, FDPS, FEZ2, FLT3, FOLR1, FTH1, G0S2, G3BP1, GADD45A, GAL, GCG, GLRX, GNAI1, GPNMB, GSTA1, GSTT1, HDAC9, HES1, HMGB3,
HMGCR, HMGCS1, HMGN3, HOPX, HOXB2, HOXB6, HPRT1, HSD17B12, HSD17B2, HTR2B, IDH1, IDO1, IFI44L, IGFBP2, IGFBP5, IL13RA2, INPP5F, INSIG1, ISG20, ITGB5, ITPKB, KCNN4, KDR, KDSR, KIF1A,
KIF5C, KLF10, KLK1, KLK5, KRT15, KRT17, KYNU, LAMB3, LAP3, LARP1, LDOC1, LGALS2, LIMCH1, LRP8, LSM5, LTF, LYN, LYPD1, MAPK9, MBOAT7, MBTPS1, MDK, MEIS1, MGP, MLLT11,
MMP9, MOSPD1, MOXD1, MRPS30, MSMO1, MX2, NAV3, NDUFV2, NFATC1, NOTCH1, NPC2, NPR3, NPTX2, NR2F1, OPN3, OPTN, P4HA1, PAEP, PDLIM4, PECR, PFKP, PHLDA2, PIGB, PIKFYVE, PLAAT3,
PLAAT4, PLCXD1, PLIN1, PLK2, PODXL, PPARG, PRKACB, PRKAR2B, PRR4, PRSS3, PSMF1, PTGDS, PTN, PTX3, PYGL, RAB8A, RASGRP3, RBP4, RGS4, RNASE2, RPP38, RPS27L, RRAGD, RTN3, SC5D,
SCD, SCGB1D2, SCRG1, SEL1L3, SERPINB5, SFRP4, SFTPA2, SFTPB, SLC25A14, SLC7A11, SMCHD1, SNCA, SNF8, SNX7, SPART, SQLE, SST, STAP2, STK26, SUPV3L1, TARP, TCN1, TENT5A, TEX10, TGFB1,
THG1L, TIMP1, TLK2, TMED3, TMEM158, TMEM41B, TMEM45A, TPP1, TPSAB1, TPSB2, TRAPPC3, TRIB2, TSPAN13, TSPYL5, TUBB6, TXNRD1, TYMS, WT1, YTHDF1
